BRD-K06765193_(E)-2-(1H-Benzoimidazol-2-yl)-3-(5-nitro-furan-2-yl)-acrylonitrile BRD-K06765193_HCC515_6.0_h_10.0_um
Homo sapiens, Harmonizome dataset LINCS L1000 CMAP Signatures of Differentially Expressed Genes for Small Molecules

Set type: small molecule perturbation
Association: gene-small molecule associations by differential expression of gene following small molecule perturbation
Measurement: gene expression by L1000 assay

Increased expression (71):
- ABHD4 (abhydrolase domain containing 4, N-acyl phospholipase B)
- DDIT3 (DNA damage inducible transcript 3)
- IER5 (immediate early response 5)
- SLC19A2 (solute carrier family 19 member 2)
- PLAGL2 (PLAG1 like zinc finger 2)
- BAG3 (BAG cochaperone 3)
- ME1 (malic enzyme 1)
- ANO1 (anoctamin 1)
- MTSS1 (MTSS I-BAR domain containing 1)
- C1QB (complement C1q B chain)
- KRT5 (keratin 5)
- GPX2 (glutathione peroxidase 2)
- PLD3 (phospholipase D family member 3)
- SNX11 (sorting nexin 11)
- SERPINH1 (serpin family H member 1)
- CBR3 (carbonyl reductase 3)
- TACSTD2 (tumor associated calcium signal transducer 2)
- AKR1C2 (aldo-keto reductase family 1 member C2)
- FZD7 (frizzled class receptor 7)
- JUNB (JunB proto-oncogene, AP-1 transcription factor subunit)
- DNAJB4 (DnaJ heat shock protein family (Hsp40) member B4)
- DUSP2 (dual specificity phosphatase 2)
- COL4A5 (collagen type IV alpha 5 chain)
- PTN (pleiotrophin)
- AHSA1 (activator of HSP90 ATPase activity 1)
- DNAJB1 (DnaJ heat shock protein family (Hsp40) member B1)
- BTG2 (BTG anti-proliferation factor 2)
- MLLT11 (MLLT11 transcription factor 7 cofactor)
- AKR1C1 (aldo-keto reductase family 1 member C1)
- NQO1 (NAD(P)H quinone dehydrogenase 1)
- HLA-DQA1 (major histocompatibility complex, class II, DQ alpha 1)
- EFS (embryonal Fyn-associated substrate)
- HSPA6 (heat shock protein family A (Hsp70) member 6)
- HSPH1 (heat shock protein family H (Hsp110) member 1)
- NR4A1 (nuclear receptor subfamily 4 group A member 1)
- EGR2 (early growth response 2)
- JUN (Jun proto-oncogene, AP-1 transcription factor subunit)
- ZFP36 (ZFP36 zinc finger CCCH-type)
- HERPUD1 (homocysteine inducible ER protein with ubiquitin like domain 1)
- C1orf54 (chromosome 1 open reading frame 54)
- ARMCX3 (armadillo repeat containing X-linked 3)
- SQSTM1 (sequestosome 1)
- HMOX1 (heme oxygenase 1)
- JMJD6 (jumonji domain containing 6, arginine demethylase and lysine hydroxylase)
- CD163 (CD163 molecule)
- TXNRD1 (thioredoxin reductase 1)
- SLC7A11 (solute carrier family 7 member 11)
- GCLM (glutamate-cysteine ligase modifier subunit)
- FOS (Fos proto-oncogene, AP-1 transcription factor subunit)
- GDF15 (growth differentiation factor 15)
- TIMP3 (TIMP metallopeptidase inhibitor 3)
- ATF3 (activating transcription factor 3)
- CCR7 (C-C motif chemokine receptor 7)
- DNAJB9 (DnaJ heat shock protein family (Hsp40) member B9)
- SFN (stratifin)
- RNF167 (ring finger protein 167)
- DKK1 (dickkopf Wnt signaling pathway inhibitor 1)
- 1060P11.3
- CD4 (CD4 molecule)
- IKZF1 (IKAROS family zinc finger 1)
- SFTPB (surfactant protein B)
- CTSL (cathepsin L)
- PIR (pirin)
- GEM (GTP binding protein overexpressed in skeletal muscle)
- KEAP1 (kelch like ECH associated protein 1)
- EGR1 (early growth response 1)
- G6PD (glucose-6-phosphate dehydrogenase)
- PPP1R15A (protein phosphatase 1 regulatory subunit 15A)
- MIR22HG (MIR22 host gene)
- ANKRD12 (ankyrin repeat domain 12)
- FASTKD5 (FASTK mitochondrial RNA regulator 5)

Decreased expression (61):
IFI6, KRT7, LXN, SST, PLCB3, CYP3A5, HPGD, TFRC, TRIM14, LEPR, CFH, ITM2C, G0S2, FXYD5, MAF, NFIB, IFITM1, VCAN, SULF1, UGT2B28, TAX1BP3, KRT8, TLE1, DPYSL3, SPINK1,
PNMA2, CRIP1, TM4SF1, FHL1, DKK3, HMGCS2, ADA, CRIM1, TYMS, PCK1, MRPL15, NNMT, VNN1, NEBL, CAV1, LY6E, GALNT2, SPARC, AMIGO2, ASS1, CP, LYPLA1, TNS3, LUM, CKLF,
EEF1A2, ALDOB, SOX4, TF, PCNA, PXDN, HEG1, SLC26A2, MAP7, MCUB, MAP3K5
